Organism: Homo sapiens
Source: Harmonizome dataset LINCS L1000 CMAP CRISPR Knockout Consensus Signatures
Set type: gene perturbation
Association: gene-gene associations by differential expression of gene A following perturbation of gene B
Measurement: gene expression by L1000 assay

Increased expression (250):
AMIGO2, SLC1A1, SSBP2, IFI6, IL7R, CD9, STAT3, PTK2, ISG15, ABCC4, MAP7, ZMAT3, DEGS1, NUSAP1, CLU, FTH1, NNMT, IRF7, MMP9, SLC26A2, PDGFC, PXDC1, HBD, FOXD1, ITGAV,
TOB1, FXYD2, PERP, ATF3, BIRC3, CHAC1, SYNGR3, NVL, MICAL2, HMGCS2, SLC30A1, SRC, MX1, FIS1, BIK, STAT1, TFRC, IFI27, KLF10, RND3, LTBP1, CD52, ACAN, DNAJA3, BCL2L1,
CLC, EIF1AX, ITGBL1, CKS2, SGMS1, RAB9A, CYB5A, TSC22D1, TBC1D8, GPRC5A, H2AC6, ZKSCAN1, VNN1, RAPGEF2, ADM, PHTF2, MFAP3L, KRAS, ECI2, KAT2B, RIT1, SLC3A1, IER5, SIGLEC15, ITGA2B,
IFI35, TNFRSF12A, MIR22HG, COL2A1, TM9SF3, CCNG2, GMPR, KMO, LEF1, CA12, SCAF11, SH3BGRL, GPR137B, RABGAP1, PPBP, BTF3P11, RASGRP1, IFIH1, STEAP3, H2BC5, PTPN3, OAS3, CYP1B1, MMP1, MTCL1,
CASP2, LIMS1, BTG1, COMP, CNIH4, TAP1, LAMTOR3, DSE, OAS1, CST7, IFI44L, CDKN1A, CD59, ATP6V1D, ALDH5A1, NPAS2, JUNB, SLC2A1, GNPTAB, PLEKHA5, EVA1B, RWDD1, ACSL1, BPGM, ZNF394,
THBS1, SIM2, INPP4B, AVPI1, ADAM9, PTGES, NEDD4, CXCL13, NARF, PTK7, ULK1, PSAP, ATP8B1, SLC35D1, FBXW2, RRAGA, AIM2, AGRN, HERPUD1, CAV2, COL11A1, CSF2RB, GPX4, MRTFB, TWF1,
CYP27B1, RNF11, GUK1, CTSA, GLTP, ABCG1, NEK7, NFE2, PLIN3, RRP15, SLC38A1, SNAP23, PRKAR2B, LYPD1, BANK1, ISG20L2, ATP6V1G1, PDPK1, TRIM14, PTK2B, BPHL, SOD2, MRPL28, HOXC10, CYB5R1,
HELLS, UBE2L6, PDCD10, LMNA, IL6R, TMEM165, OSBPL3, TIMM17A, TCEAL9, ATP6V1F, UBE2G2, DAPK1, HERC5, IPO13, TMEM106B, CD58, PPP3R1, P4HA1, OSBPL8, TOB2, LBH, SERINC5, YPEL5, SLC1A3, PRG2,
PLXNB2, PTS, MCOLN1, SIRT3, NFATC3, RGCC, SERINC1, CHMP5, RAP2A, RHOB, SOX9, CAPN2, LY75, CRISP3, CGA, USP7, ZCCHC2, PRRX2, IKBKE, DNAJB9, CD82, ATP2B1, NRIP3, RRAGD, CTBP2,
HAUS2, MMP13, KANK1, ADA, RC3H2, KIF5B, EGR1, GNG12, SLC16A6, E2F3, MME, PTPN13, SAR1A, KLF1, CALML5, AQP9, TPSAB1, STAG2, UGCG, VAMP8, PUDP, ALCAM, TES, RAB29, RNF6

Decreased expression (250):
GNAS, FCGBP, TFF1, PAN2, OLFM4, CPE, PAK1, ADGRL2, CRABP2, RARRES1, A2M, PCSK1, CHGB, PUF60, GABRP, MTUS1, TACSTD2, PLA2G2A, CDH1, RNF167, CD200, MGP, CRABP1, C3, KRT19,
ARID4A, MEN1, CXCL12, MT1E, CXADR, PTGER4, SPARC, KCTD14, IGF1, EDN3, STC1, BEX1, ZDHHC6, LPAR6, MUC2, GPC3, LGALS13, SFRP1, CHD7, MT1F, VSNL1, NCAM1, WFDC2, IFITM3, SPINK4,
MSX1, FGF9, OXA1L, FABP7, TGFBR2, POSTN, EGFL6, GPD1L, PLEKHB1, OLFML3, CES1, GOLGA8H, KRT5, FHL1, OGN, ABCA8, TCEAL2, CEACAM7, SCNN1A, TCN1, PRMT1, CXCL6, LTF, GPM6B, SLC2A5,
ALG8, CD93, PCP4, EDNRB, ACKR3, SMARCA1, MEIS2, SPARCL1, CNR1, PELI2, MUC4, DACH1, NR2F1, REG1A, AKR7A2, GRIA2, SNAP25, KRT8, PCBP2, AOX1, CX3CR1, RGS4, ATP1A2, DUOX2, TMEM176A,
MT1H, MT1G, MS4A6A, AGT, ANG, ANOS1, PTPRN2, SERPINA1, CEACAM1, GREB1, CEP15, TMEM176B, TRIM36, PRPF8, AGTR1, DNMT3A, SLC6A14, TCTA, ACTG2, PADI2, RIMS3, ADAMTS5, NDRG2, REG3A, GOLGA8A,
SOX11, LAMP5, FBL, PTGIS, CLDN7, GPI, CD74, TIMM22, FXYD6, CXCL14, KRT18, CHEK2, SCG5, CAPN3, ALDH1A1, CD302, LAMB1, CAPZB, STMN2, ARHGAP32, FZD3, POLR2I, MAN1C1, TADA2A, CCL4,
ISL1, CLCA4, DHRS9, CAPN6, AKR1B10, HSPA6, LRRC17, RUBCNL, PARM1, EEF1D, EPCAM, RHOBTB1, ARMCX1, CLCA1, MATN2, SLPI, NID1, STON1, FAM171A1, AURKB, SRPX, INSM1, MT1HL1, SERPINA3, G6PD,
NES, ZFP36L2, NFASC, ATP5F1B, HEY1, LMO3, MDFIC, LRRN3, XYLT1, FOXG1, PIH1D1, RUVBL2, C14orf132, ADGRL4, GLOD4, CHGA, BCHE, CNN1, MT1X, CADPS2, RGS5, VPS51, SF3B3, MXRA5, RET,
CX3CL1, S100A10, PRR5L, NUDT21, OLFML2A, PLN, FLI1, GIMAP6, RARRES2, ABCB1, LAIR1, EMP2, DEFA5, PDZRN3, LGALS4, PLAT, PDGFD, PLLP, ERLIN2, EML4, EIF3K, NR3C2, DHCR24, MUC5AC, GSTA1,
PTBP2, DZIP1, PITPNC1, ALB, EPB41L3, CCND2, LGR5, CXCL1, CFI, INSR, DUT, KCNK3, FBLN5, CASP10, SETBP1, KCNJ16, S100A14, REG1B, L1TD1, PODXL, TSPAN7, ITGAM, NASP, SERPINF1, RELN

Set: LAIR2
Link: https://ncbi.nlm.nih.gov/gene/3904
